Organism: Rattus norvegicus
Source: Enrichr library TG GATES 2020
Set type: genes differentially expressed in rat or human cells and tissues after a compound
Resource: https://toxico.nibiohn.go.jp/english/

Genes (1272):
Rnd2, Jam2, Mup4l1, Cgn, Atp2b2, Kctd9, Lrp3, LOC100910424, Ndfip1, Atxn1l, Ccnb2, Smim24, Mims2, Itgb2, Phtf2, Adtrp, Nckap1, Plin2, Igfbp2, Tfrc, Lox, Ube2a, Serpinb6a, Tubb2a, Abtb3,
Phgdh, Rnf19a, Clic4, Zbtb43, Lpgat1, Abcg8, Sult1e1, Fabp7, Atosa, LOC102555377, Mrpl49, Slc46a1, Gja4, Upb1, Hao1, Klhdc2, Plekhb1, Coq10a, Slc23a2, Pmepa1, Lhpp, Ipp, Lrrc28, Col1a1, Cry1,
Tufm, Slc22a30, Lipe, Mt2, Aqp7, Gulo, Grtp1, Dld, Rap2c, Retreg1, Tubb4b, Ercc5, P2rx6, Bpgm, Id3, Arglu1, Mafb, Cars2, Eprs1, Gjb1, Sec11c, Mmgt1, Igfbp1, Plau, Scg2,
Plcxd2, Ireb2, Zfp68, Cars1, Lgals3, Fkbp11, Nt5dc1, Aprt, Usp24, Slc39a4, Cpn1, Clk4, Rem1, Akirin1, Scnn1a, Fkbp5, LOC134484068, Rbm5, Arc, Rnpepl1, LOC102550606, Igf2bp3, Rgs4, Nagk, Klkb1,
Pklr, Gmpr2, Herpud1, Lcn2, Lynx1, Mto1, Mturn, Slc17a2, Morf4l2, Ankrd27, Lgmn, Spidr, Jarid2, Acsl1, Nmd3, Crls1, Slc35f5, Scfd1, Rapgef4, Id4, Fga, RT1-CE5, Eml1, Kat14, Stac3,
C10h17orf58, Mbnl3, P2ry2, Cga, Bnip3, Cxcr5, Cerk, ALDR5, Serpina3n, Aldh1l1, 6430548M08Rikl, St8sia1, Nme2, Uqcrc2, Tsc22d4, Rbm26, Ankrd44, Krt4, Il1r2, Enpp1, Afmid, Mreg, Tubb1, Mtmr6, Gstk1,
Sccpdh, Slc17a1, Srsf5, Cyc1, Ufd1, Usp12, Mrpl16, Cd163, Cldn14, Etfdh, Acadm, Tzmp1, Sdhb, Ppa1, Lepr, Mlxipl, Pgk1, Slco1a6, MUP8, Arl6ip1, Slc9b2, Jak3, ENO1B, Ticam1, Bkgd,
Pcsk6, Exoc3, Fgr, Ssx2ip, Arpc1b, Psmc2, Fam171a1, Cd63, Ifitm3, Ubash3a, Asns, Slc35d2, Igg-2a, Clec4m, Agpat3, Akr1b7, Tspan8, Il6r, Serpina11, Lyst, Nfib, Cyp39a1, Ube2o, Adhfe1, Crtc2,
Zan, Slc38a3, Foxa3, Eif4g2, Trim14, Htr4, Mpzl2, Rcbtb2, Bag3, Rhot1, Nox4, Tmlhe, Hook1, Igfbp7, Ano9, Manea, LOC102549726, Hmox1, Myo7b, Gls2, Smim22, Xpnpep2, Cyp2d4, Tmed5, Sh3glb1,
Mccc2, MEMO1P1, Arhgdib, Fn3krp, Ivns1abp, Adamts12, Ube2e1, Cyp3a23-3a1, Tmem131, Polr1f, Plpp2, Thbd, Cnpl, Klf3, Gstm7, Ebna1bp2, Slc13a4, Nme3, Atp6v0e2, Cldn10, Selenoh, LOC100912031, Lpl, Dhtkd1, Fgl1,
Ppm1b, Ppard, Onecut2, Ssr1, Ednrb, Acly, Tspyl4, Tbl1x, Pals2, Slc27a5, Zfp90, Pm20d2, Hagh, Cfl2, Gclc, Alox15, Foxq1, Cacybp, Cpsf6, Fam13a, Prr5, Fez2, LOC102548205, Kpna4, Ahsa1,
Cd320, Kctd2, Aldh9a1, Pglyrp1, Fitm2, Surf4, Xdh, Sord, Pdhx, Rbp1, Nucb2, LOC102553917, Ccl21, Cyp4f6, Rnaseh2c, Ankh, Tpgs2, Srpx, Nr1d1, Adipor2, Akr7a3, Spon2, Cxcl12, Kcna2, Hpgd, Ldaf1,
Slc9a6, Aopep, Albfm1, Kiaa1755, Acot13, Per2, Abca1, Ppp2r1b, Prkaca, Rbp2, Rgs2, Cpox, Ndc1, Cyb561, Cyp2d3, Gps1, Lypla1, Cul2, Hao2, Col4a5, Gstm2, Slc35e3, Spice1, Dlgap1, Dpp4,
Acp5, Hsd17b7, Slc30a10, Smpdl3b, Impdh2, Cdc25b, Atp8b1, P4ha1, Mab21l3, Cpt1a, Proser2, Aqp1, Tat, Khsrp, LOC100912041, Pebp1, Amn1, Glcci1, Cers2, Gpld1, Ehbp1, Abcc4, Atpaf1, Klhdc1, Gnat1,
LOC100910237, Hnrnpdl, Ppp1r2, Rt1-ec2, St3gal4, Gfm1, Slc25a25, Vnn1, Slc35c2, Psmc6, Sh3bgrl, Gpat4, Steap3, Hspa4l, Paqr9, Antxr2, Rcn1, LOC100912167, Ttc7b, Tmem179, Rbm7, Tnfsf13, Optc, Prlr, Nt5e,
Amt, Trmt44, Cybb, Lurap1l, Pik3cb, Gckr, Tnrc6a, Zbtb4, Ethe1, Serpina3c, Rbfa, Rig1, Slc34a2, Nln, Sqor, Sdha, TMEM170, Tmem33, Slc6a6, NCR3-PS, Il7, Copg2, Naprt, Ppp2r5e, LOC102555644,
Pcsk9, Tnfrsf9, Hps3, Adrb2, Pex5, Zfp618, Prkci, Efna1, Pcdh17, Zc3h12a, Csrp1, Phtf1, Tceal9, Ndufs3, Spata2, Ptms, Nrep, Psmc4, Eppin, Akr1c1, C1qb, Kng2, Rab30, Nlk, Pou6f1,
Suox, Ehd4, Chuk, Dock5, Ces1e, Dcn, Slc22a1, Tor3a, Cpq, Tinf2, Gcnt2, Prepl, Dcxr, Entpd5, Ppa2, Cyp7a1, Phldb2, Ackr4, Dtx3l, Shmt2, Adam10, Coq5, Gpx2, Gfra3, Sema6d,
Tent5c, Foxh1, Zmiz2, Klf12, Gdi2, Map7d1, Lactb2, Hhex, Capg, Safb2, Tep1, Aldh6a1, Cav2, Rnf11l2, Cabp1, Ltbp1, Pcsk5, Clk1, Slc40a1, Dynlt3, Aqp11, Kif16b, Hspb8, Trim26, Pcnp,
Ddx20, Rras, Ramp2, Capns1, Immt, Npas2, Txnrd1, Ddc, Serpine2, Gas5, C2h4orf46, Jun, Scn1b, Ufm1, Rgs5, Vim, Kif21a, Slc35b1, Igfbp3, L3hypdh, Plscr1, H6pd, St8sia3, Crybg3, Col5a2,
Serpina7, Rsrp1, Ctss, Parp14, Canx, C8h11orf65, Cpne8, Simc1, Npw, Maob, Fbxo9, Atp5mg, Vopp1, Hgfac, Acer2, Abcc6, Ugcg, Rsad2, GM20498, Rdh5, Rcan1, Hyls1, Klhl2, Myo18a, Ei24,
Dars1, Ablim1, Np4, Kcnj8, Ak4, Nectin3, Crem, Il1rap, Tnfaip8l1, Pdcd6ip, Mfsd2a, Egr1, Slc31a1, Crebzf, Cavin3, Cryl1, Ttc33, Mtfr1, Lonp2, Igfals, Pex11g, Stat3, Mbnl2, Tfr2, Cyp2f4,
Chmp4c, Fxyd2, Kyat3, Crip1, Efr3a, St6galnac4, Kynu, Hsph1, Ttc13, Atp2a2, Tmed3, Mrpl15, Gpx1, Prodh1, Gpt, Gnmt, Enpp2, LOC362795, Clec7a, Csf1r, S100a8, Dyrk2, Aspg, Herc3, Ipo4,
Rpa1, Tra2a, Isyna1, Nab2, Dcun1d4, Dgkq, Prxl2b, Tcp1, Cyp4f17, Srsf1, Tom1l2, Cmbl, Nr0b2, Folr2, Grk6, Ptprf, Hspe1, Gbe1, Faap20, Pde4b, Ppdpf, Abcg2, Osbpl11, Sik2, Il6st,
Rasgef1b, Dmgdh, Atg16l2, Arid5b, Poteml2, Mocs2, Rbm39, Nabp1, Ccdc62, Gpr68, Ddx39a, Bmf, Sbk1, Skp1, Psmd1, Map4k4, Aldh7a1, Abat, Nampt, Grem2, Rimoc1, Igsf5, Slc11a2, Rmnd1, Csrnp1,
Eml4, Atl3, Fads1, Pex19, Shank3, Mecr, Gsdmd, Syne2, Atp11c, Abcd1, Gsr, Anp32e, Gnpnat1, Pla1a, Zscan5b, Ero1b, Glud1, Alas2, Fmo1, Gimap4, Anxa1, Tmem176a, Ldhd, Timp2, Adora2b,
Laptm5, Nrip1, Setd5, Nsfl1c, Mpc1, Cutc, Abcg5, Pls3, Gas6, Slc41a1, Aldh18a1, Ugt2b34l1, Ccdc107, Ppp1r14a, Bckdhb, Khk, Cyp2t1, Inmt, Dpyd, Arhgef28, Park7, Mrps33, Nit1, Aspdh, Ube2b,
Cimap1b, Gss, S100a4, Sh3kbp1, Cyp3a9, Ptprd, Myadm, Selenow, Insig2, Macrod1, Ildr2, Gstm1, Asb1, Tmcc2, Ttbk2, Bcam, C1qc, Slc39a11, Meis1, Ftcd, Lpin1, Slc7a5, Aox1, Qprt, Akr1c3,
Spink1, Tuba4a, Unc5cl, Rapgef5, Apobec1, Gmcl1, Nupr1, Itgam, PRSS43, Cyp51, Fcgr2b, Atrn, Tpm3, Pdk2, Fcnb, Ucp2, Bex3, Gclm, Ubl4a, Fbxo45, Ppil3, Ndufs1, Perp, C1qtnf1, Selp,
B4galt6, LOC684841, Tmt1b, Sos2, Phkb, Slc4a1, Pon3, Ppp1r9b, Sema4a, Cxcl9, Vegfb, Fabp4, Prrt4, Clock, Mrps14, Tubb4a, Gpr146, Pygl, Gstz1, Ss18, Tsc22d1, Mgst3, Mindy1, Hnrnpa2b1, Nceh1,
Srsf2, Dsc2, Zfp420, LOC102548592, Nadk2, Anxa4, Rbm38, Tet2, Alpl, Gjd3, Sec22b, Ttc19, Hsd17b10, Junb, Fam89a, Sod2, Psat1, Smyd2, Cpsf7, Clcn5, Myof, Pkp2, Aldoa, Pld1, Pde7a,
Ndufb6, Taar1, Ccdc97, LOC501038, Msra, Rpe, Echdc3, Pi4k2b, Znrf2, Sh3bgrl3, Caprin2, Foxn3, Tmbim6, Inhbe, Cyb5r3, Acadsb, Praf2, Omd, Orm1, Slco1a4, Slc17a3, Idi1, Hnrnpa3, Rab7a, Rab4a, Arl11,
R3hdm2, Rassf3, Pet100, Mrpl1, Ppia, Ecm1, Atp5f1a, Aldh1a1, Adgrl1, Clic2, Serpina3l, Stx18, Slc22a8, Ncbp1, Slc26a1, Rgs16, Ctnna3, Lamc2, Zfp385a, Slc16a13, Dspp, Nxt2, C1qa, Pdzrn3, Slc30a3,
Sh3bgr, Itih4, Sdhd, Gga2, Spsb4, Papss2, Dab1, Smad1, Ift20, Slc13a3, Neurod6, Itm2c, Cib2, COX20B, Sdf2l1, Cxcl1, Cenpu, Itgal, Tfpi, Zfas1, Cct5, Gtpbp4, Acadl, Plxnb1, Dapk1,
Usp46, Cyp4a1, Slc25a21, Ca3, Slc13a5, Micu3, Wwc1, Ghrl, Mfge8, Qsox1, Bhlha15, Ndrg2, DYNLT1A, Arhgap42, Asap2, Pabpc1l2a, Fndc4, Atp6v1c1, LOC100912602, Cacna1d, S1pr1, Ripk2, Sqle, Olfml3, Selenbp1,
Phlda3, Shtn1, Cmtm6, Hamp, Atp11a, Sfxn5, Srsf6, Defa5, Fam167b, Ang, Tff1, Sult2a6, Ablim3, Cox7b, Psmd5, Ccdc125, Sez6, Akr1c8, Efna5, Osbpl8, Elmo3, Cdh11, Fahd1, Ass1, Idh3a,
Lrat, Pxmp2, Ate1, Abi3, Npdc1, Cyp2e1, Ctsz, Xiap, Igsf6, Klrb1f, Krt79, Smtn, Cidec, Mmp24, Trpm4, Slc25a17, Vipr1, Zfp207, Trpv1, Fars2, Sox4, Sco1, Hacd3, Gstp3, Pik3c3,
B2m, Eif2ak4, Eif2b5, Reep1, Ube2k, Aldh4a1, C4bpa, Pltp, Hemgn, Trim5, Vav1, Nqo1, Cd4, Hgd, Letm1, Drp2, Elk3, Hyal3, Acat1, Nde1, Lman2l, Tmem192, Bphl, Afap1, Ero1a,
Otub2, Gsta1, Ddx3x, Atg4b, Opa1, Asah1, Procr, Tppp, Irs3, Arpp19, Cdip1, Tkt, Gmppb, Deptor, Csf2rb, St6galnac2, Uroc1, Klf4, C2cd2, Fbxo8, Ide, Ctsl, Hbb-b1, Gucy1b1, Parvg,
Alyref, Lipc, Il1rn, Pfdn2, B3gnt2, Ppat, Rab10, Twsg1, Hecw2, Cyp4v3, Mro, Adss1, Pla2g2a, Ano7, Dusp6, Clpx, Olr59, Btg2, Hccs, Aldh1b1, Stxbp3, Zbtb5, Selenoi, Apoc2, Gpr173,
Ppie, Bbox1, Napsa, Ccnd1, Stard5, Prelid2, Spry1, Pfdn6, Ifnar2, Cd5l, Crot, Pgrmc2, Ppara, Rnf141, Klf10, Fkbp4, LOC100912093, S100a9, Pdxkl1, Prcp, Wasl, Bscl2, CBM2, Atp8a1, Bbs7,
Aig1, Abcc3, Pik3c2g, Pnisr, Pcolce, Cish, Mrps11, Qpct, Mgarp, Flvcr2, Mapk6, Mgll, LOC102555400, Ubxn4, Ccn2, Ndufa9, LOC102549942, Ces1d, Cux2, Fgf21, Pabpc4, Mcf2l, Il2rg, Ybx3, Plec,
Prkch, St13, Dusp1, Hdac2, Wfdc21, Znrf1, Ugdh, Dcun1d5, Dcaf11, Ggct, Rb1, Rhoc, Bmpr2, Dbt, Rrbp1, Ptger3, Nckap1l, Smlr1, Nfkbiz, Fxyd1, Mmd2, Luc7l1, Irak3, Cyp3a18, Apmap,
Ccnl2, Csf3r, Uba7, Ect2, Bdh1, Nr1d2, Ephx1, Iglc1, Erp44, Otc, Prmt2ip, Hsd11b2, Ctsc, Psmd9, Hes6, Abcc2, Glyatl2, Scap, Snrpe, Rida, Sds, Sult1c2a, Arhgef3, Esr1, Mmp8,
Sp6, C4bpb, Elapor1, Gas2, Nudt22, Ralb, Lss, Nim1k, Slc7a7, Hnrnph1, Efemp2, Lbp, Ehhadh, Mmp15, Smc5, Cebpd, Sephs1, Gucy1a1, Bzw1, Steap4, Smc6, Slc17a4, Cdc42ep4, Inhba, Gng10, Serpinb1a,
Ahsp, Jchain, Lrg1, Plk2, Plaa, Aldh5a1, Eif4ebp2, Plbd1, Hmg20a, Ratnp-3b, Cyp2j3, Slc10a2, Sri, Igtp, Slc60a2a, AKR7A5, Aldh2, Frk, Prss23, Rora, Slirp, Chi3l1, Tbc1d13, Ptgis, Gcgr,
Tmpo, Skil, Apol7a, Ivd, Qdpr, Usp38, Slc50a1, Zmynd11, Gucy1b2, Cd164, Atp1a1, Clcn3, Me1, Prune1, Dram1, Neu2, Rhd, Cyp4f1, Agmo, Rmdn2, Ormdl3, Cebpz, Usp2, Pdlim1, Eif2s3y,
ZFP750, Trim24, Zbtb20, Gstm4, Ndufb10, Akap8l, Ier3, Uri1, Enc1, Adgrl4, Ndufs7, Adora2a, Odc1, Rnf41, Abca8, Elovl5, Tex2, Ifi30, Cytip, Slco1b2, Mycbp2, Itga6, Cfd, Pf4, Rab5a,
Plppr3, Erg28, Flii, Ldah, Arsk, Cryz, Rnasel, Sec23b, Ptgr2, Tsku, Ltn1, Prkar2a, Stab2, GM28035, Tmem238, Tnfrsf21, Slc44a1, Gucy2c, Cdc50b, Sec24c, Exph5, Hes1, Nectin2, Ripk4, Slc4a4,
Adgrv1, F5, Arhgap24, Cd52, Cela1, Sfrp2, Ca2, LOC102548586, Timp1, Oplah, Pon1, Rnf31, Cyp2b3, Clec2d2l2, Ptpn3, Scly, Eaf2, Slc39a8, Cndp1, Mmut, Hdgf, Zfp275, Pabpc1, Cdr2, Atp5if1,
Xrcc6, Pnkd, Slc25a23, Cgrrf1, Armc9, Agtpbp1, Reep3, Obp3, Ifgga2l1, Pgap1, Zdhhc23, Stom, Ces1c, Vwf, Mtmr7, Pcca, Cyp1a1, Gpt2, Me2

Gene list: 14d NPX
